Organism: Mus musculus
Source: Enrichr library Gene Perturbations from GEO
Set type: genes differentially expressed after knockdown, knockout, mutation or overexpression of the named gene
Resource: http://www.ncbi.nlm.nih.gov/geo/

Up-regulated or higher (308):
9530068E07Rik, Acads, Actb, Actr3, Adissp, Adrb3, Akr1a1, Aldh1a1, Amd2, Anapc5, Anxa2, Anxa6, Apod, Apoe, Arf1, Arfgap2, Arhgdia, Arhgdib, Arih1, Arpc2, Arpc3, Atf4, Atp5f1c, Atp6v0b, Atp6v1e1,
BC094435, Bcat2, Bhlhe40, Bltp3a, Bsg, Btg1, C1qa, C1qb, C1qc, C4a, Calm2, Capn1, Capza1, Ccl5, Ccl8, Ccl9, Cct5, Cd52, Cd53, Cd74, Cd9, Cdc42, Cdc42se1, Cebpb, Cfd,
Cfl1, Clic1, Clu, Cmas, Cog6, Col1a1, Col5a2, Col6a2, Comt, Cox7c, Csf1r, Csn3, Csrp1, Cstb, Ctla2a, Ctsb, Ctsd, Ctss, Cyba, Dcn, Ddx3x, Dnaja1, Dusp1, Dusp6, Dynll1,
Eef1a1, Ehmt2, Eif3m, Eln, Elovl5, Enpp2, Erdr1x, Erh, F11r, Fbln2, Fbn1, Fcgr1, Fcna, Fkbp8, Folr2, Fscn1, Fstl1, Fth1, Furin, G0s2, G6pdx, Gabarap, Gapdh, Gas6, Gata3,
Gatm, Gdi1, Ghitm, Gimap4, Gja1, Gltp, Glycam1, Gm11847, GM19286, GM20253, Gm5643, Gm6570, Gnai2, Gnb2, Gpd2, Gps1, Grn, Gsn, H19, H2-Aa, H2-K1, H2-T11-ps, H2ac6, Hal, Hexa,
Hint1, Hk2, Hnrnph1, Hnrnpm, Hp, Hsp90aa1, Hsp90ab1, Hspa1b, Hspa5, Hspd1, Hspe1, Hsph1, Htra1, Id2, Ifi202b, Ifi211, Ifi27l2a, Ifi30, Ifit3, Igfbp6, Ighm, Igkv6-23, Iigp1, Impdh2, Inppl1,
Irf7, Irx3, Islr, Bri3, Itpk1, Jund, Kcnn4, Kdelr1, Klf4, Krt18, Krt19, Krt8, Lalba, Laptm4a, Laptm5, Lgals3bp, Lgals9, Lmna, Lmo4, LOC100043921, LOC100048884, LOC381765, Lrg1, Ltb, Lum,
Ly6a, Ly6c1, Ly6e, Lyz2, Man2b1, Marcks, Marcksl1, Mark2, Mcl1, Mcm5, Mfap2, Mid1ip1, Mir142hg, Mlf2, Mmut, Morf4l1, Mrc1, Mt2, Myh9, Myl12b, Ndufa13, Ndufb3, Ndufb8, Nfib, Nfix,
Nherf1, Nhp2, Nrp1, Nucleolin, Oaz1-ps, Ogn, Park7, Pcbp1, Pcdhga10, Pcna, Phyh, Plac8, Plet1, Plin2, Pltp, Pnp, Polr2f, Polr2l, Pomp, Pon1, Ppp4c, Prkaca, Prmt1, Psma6, Psmb8,
Psmc6, Ptms, Ptpn1, Ptprc, Rab24, Rabac1, Rac2, Rad21, Ran, Rbp1, Rela, Rhob, Rnase4, Rnaset2a, Rpl19, Rpl21, Rpl23a, Rpl27a, Rpl34, Rpl37, Rps10, Rps11, Rps19, Rps23, Rps26,
Rps27a, Rps27rt, Rps6, Rsrp1, S100a10, S100a6, Sat1, Scd2, Sec61a1, Selplg, Sema4a, Serinc3, Serpinf1, Serping1, Serpinh1, Sf3a2, Shisa5, Sirt2, Ski, Skp1, Slfn1, Slfn4, Slpi, Smc4, Snrpg,
Snx6, Sprr2a1, Sptbn1, Srebf1, Ssr3, Stmn1, Tapbp, Tgtp1, Thbs2, Tmed2, Tmed9, Tmem176b, Tmsb10, Lcp1, Tph1, Trav9d-3, Trim28, Tspo, Tuba1c, Tubb5, Twf2, Tyrobp, U2af1, Vapa, Vasp,
Wbp11, Wdr1, Wfdc18, Xbp1, Ybx1, Ybx3, Ywhaz, Zfp36l1

Down-regulated or lower (292):
Abcd2, Acaa2, Acadl, Aco2, Acsl1, Acsl5, Acta2, Adig, Adipoq, Adipor2, Aifm1, Ak2, Alad, Alas1, Amy1, Angptl2, Angptl4, Aoc3, Apcdd1, Aplp2, Por, Arglu1, Art3, Arxes2, Asns,
Atp1b3, Atp5f1e, Atp5mj, Atp5pf, Atp5po, Atp6v1g1, Atxn10, Bckdhb, Bcl6, Bnip3, Bnip3l, Bscl2, Btn1a1, C3, Capns1, Cavin1, Cavin3, Cd151, Cd164, Cd1d1, Cd1d2, Cd59a, Cebpa, Ces1d, Chchd10,
Chchd3, Cidea, Cidec, Cisd1, Clmb, Cmbl, Col4a2, Copb2, Cox18, Cox6a1, Cox7a1, Cox7a2, Cox7b, Cpt2, Cript, Cs, Csde1, Csn1s1, Csn1s2a, Ctsl, Cyb5a, Cyc1, Cyp2e1, Cyp4b1, Ddt,
Degs1, Dhrs7, Dhrs7b, Dnaja3, Dnajc15, Dpm1, Dpm3, Dynlrb1, Ech1, Edf1, Egln1, Elovl6, Emp1, Ephx2, Etfa, Etfb, Etfdh, Fabp4, Fah, Fasn, Fcf1, Fdft1, Fdx1, Fh1, Fkbp5,
Fkbp9, Fmo1, Fndc1, Fnta, Fyttd1, Galnt1, Gbe1, Ginm1, Glrx3, Glud1, Glul, Cycs, Gm10221, GM19491, Gm3724, Gnai3, Gnas, Gng5, Gpam, Gpd1, Gpi1, Gpx4, Gstm1, H1f0, H2bc4,
H3c14, H6pd, Hadh, Hba-a1, Hbb-b1, Hbb-b2, Hdlbp, Hibadh, Hif1a, Hint2, Hmgn1, Hsd11b1, Hsd17b12, Hsd17b4, Hsdl2, Idh3a, Ifi27, Immp1l, Isca1, Isoc1, Itgav, Mpp1, Ldha, Dld, Lep,
Lgals1, Lpin1, Lpl, Lpp, Mapkapk2, Mdh2, Mfge8, Mfng, Mgst1, Mgst3, Micos10, Micos13, Mpc2, Mprip, Mrpl18, Mrpl51, Mrps21, Mup3, Mylk, Nampt, Ndrg2, Ndufa5, Ndufa7, Ndufa9, Ndufb2,
Ndufb5, Ndufb7, Ndufs2, Ndufs3, Ndufs5, Ndufs6, Ndufv1, Nedd4, Nek7, Nisch, Nnmt, Nr1d2, Ormdl3, Pcx, Pdcd4, Pdha1, Pdhb, Pdk4, Pepd, Per3, Pgd, Pgk1, Pgm2, Phlda3, Pkm,
Plbd1, Plin4, Pnpla2, Rbp4, Polr2m, Ppp2r5a, Prnp, Psma3, Psmb3, Psmd1, Psmd11, Ptp4a1, Ptp4a2, Pxmp2, Qdpr, Rab7, Rab9, Rac1, Rarres2, Rasd1, Reep5, Retn, Rmdn3, Rnf10, Romo1,
Rpl36, Rpl37a, Rps28, S100a11, S100a13, Samm50, Scd1, Sdhc, Sdhd, Sft2d1, Sfxn1, Spp1, Slc1a5, Slc25a1, Slc25a20, Slc25a4, Slc27a1, Smdt1, Smoc1, Sncg, Snx10, Sod1, Spg21, Sprr1b, Srp14,
Steep1, Sucla2, Suclg1, Sun2, Taldo1, Me1, Tdrp, Tgoln1, Timm13, Timp1, Tmem119, Tmem134, Tmem205, Tmem223, Tmem250, Tmem43, Tmem70, Tmod3, Tpi1, Tsc22d1, Tspan4, Txn2, Txndc5, Ubl3, Ubr4,
Ucp1, Ugt1a10, Uqcr10, Uqcr11, Uqcrb, Uqcrc1, Uqcrc2, Uqcrh, Uqcrq, Vkorc1, Vps29, Vps54, Wbp1, Ywhag, Zfp91, Zmynd11, Zwint

Gene set: Fgfr1 activemutant mouse GSE3260 sample 1851
Study: GSE3260
